Set: Larotrectinib_NCI-H460
Species: Homo sapiens
Database: Harmonizome dataset Tahoe Therapeutics Tahoe 100M Perturbation Atlas
Description: Larotrectinib perturbation in NCI-H460 cell line (Tahoe Therapeutics)
Set type: drug perturbation
Association: gene-drug perturbation associations by differential expression of gene following drug perturbation
Measurement: gene expression by RNA-seq

Increased expression (100):
- CDH11 (cadherin 11)
- GRAMD1B (GRAM domain containing 1B)
- HSP90AA1 (heat shock protein 90 alpha family class A member 1)
- COL8A1 (collagen type VIII alpha 1 chain)
- PM20D1 (peptidase M20 domain containing 1)
- HSP90AB1 (heat shock protein 90 alpha family class B member 1)
- HSPD1 (heat shock protein family D (Hsp60) member 1)
- PDE4D (phosphodiesterase 4D)
- P4HB (prolyl 4-hydroxylase subunit beta)
- SPTBN1 (spectrin beta, non-erythrocytic 1)
- DST (dystonin)
- FTH1 (ferritin heavy chain 1)
- PDLIM5 (PDZ and LIM domain 5)
- EEF2 (eukaryotic translation elongation factor 2)
- DYNC1H1 (dynein cytoplasmic 1 heavy chain 1)
- ANTXR1 (ANTXR cell adhesion molecule 1)
- SLC39A8 (solute carrier family 39 member 8)
- PSD3 (pleckstrin and Sec7 domain containing 3)
- HNRNPA1 (heterogeneous nuclear ribonucleoprotein A1)
- PRRC2C (proline rich coiled-coil 2C)
- CENPF (centromere protein F)
- KYNU (kynureninase)
- IGFBP3 (insulin like growth factor binding protein 3)
- TPM3 (tropomyosin 3)
- TXNRD1 (thioredoxin reductase 1)
- EPB41L3 (erythrocyte membrane protein band 4.1 like 3)
- RPS6 (ribosomal protein S6)
- TNFAIP3 (TNF alpha induced protein 3)
- P3H2 (prolyl 3-hydroxylase 2)
- HSPA8 (heat shock protein family A (Hsp70) member 8)
- EGR1 (early growth response 1)
- DCBLD2 (discoidin, CUB and LCCL domain containing 2)
- MSN (moesin)
- PCBP2 (poly(rC) binding protein 2)
- IFIT3 (interferon induced protein with tetratricopeptide repeats 3)
- ESYT2 (extended synaptotagmin 2)
- GPRIN3 (GPRIN family member 3)
- BNIP3 (BCL2 interacting protein 3)
- HNRNPU (heterogeneous nuclear ribonucleoprotein U)
- PHLDA1 (pleckstrin homology like domain family A member 1)
- EEF1A1 (eukaryotic translation elongation factor 1 alpha 1)
- NAMPT (nicotinamide phosphoribosyltransferase)
- KTN1 (kinectin 1)
- SLF1 (SMC5/6 complex localization factor 1)
- RAB3B (RAB3B, member RAS oncogene family)
- NEK7 (NIMA related kinase 7)
- CITED2 (Cbp/p300 interacting transactivator with ED-rich tail 2)
- COL5A2 (collagen type V alpha 2 chain)
- YBX1 (Y-box binding protein 1)
- RPL3 (ribosomal protein L3)
- ZEB2 (zinc finger E-box binding homeobox 2)
- EEF1G (eukaryotic translation elongation factor 1 gamma)
- MYO10 (myosin X)
- APLP2 (amyloid beta precursor like protein 2)
- NRG1 (neuregulin 1)
- TMX4 (thioredoxin related transmembrane protein 4)
- EZR (ezrin)
- NUP58 (nucleoporin 58)
- CSRP1 (cysteine and glycine rich protein 1)
- LSAMP (limbic system associated membrane protein)
- SET (SET nuclear proto-oncogene)
- DOCK4 (dedicator of cytokinesis 4)
- NCOR2 (nuclear receptor corepressor 2)
- PITPNC1 (phosphatidylinositol transfer protein cytoplasmic 1)
- MKI67 (marker of proliferation Ki-67)
- PKM (pyruvate kinase M1/2)
- IFIT2 (interferon induced protein with tetratricopeptide repeats 2)
- PRKAA2 (protein kinase AMP-activated catalytic subunit alpha 2)
- PFN1 (profilin 1)
- EIF4G1 (eukaryotic translation initiation factor 4 gamma 1)
- RPS2 (ribosomal protein S2)
- LDHA (lactate dehydrogenase A)
- TOP2A (DNA topoisomerase II alpha)
- IMMP2L (inner mitochondrial membrane peptidase subunit 2)
- HUWE1 (HECT, UBA and WWE domain containing E3 ubiquitin protein ligase 1)
- CTIF (cap binding complex dependent translation initiation factor)
- SERBP1 (SERPINE1 mRNA binding protein 1)
- DOCK5 (dedicator of cytokinesis 5)
- RPL23 (ribosomal protein L23)
- SMOC1 (SPARC related modular calcium binding 1)
- DISP1 (dispatched RND transporter family member 1)
- CREB3L2 (cAMP responsive element binding protein 3 like 2)
- DNAJC5 (DnaJ heat shock protein family (Hsp40) member C5)
- MPP2 (MAGUK p55 scaffold protein 2)
- CHL1 (cell adhesion molecule L1 like)
- ANP32E (acidic nuclear phosphoprotein 32 family member E)
- RNF19A (ring finger protein 19A, RBR E3 ubiquitin protein ligase)
- CLU (clusterin)
- SH3KBP1 (SH3 domain containing kinase binding protein 1)
- MYH9 (myosin heavy chain 9)
- PAPOLA (poly(A) polymerase alpha)
- SMC1A (structural maintenance of chromosomes 1A)
- ELL2 (elongation factor for RNA polymerase II 2)
- SRRM2 (serine/arginine repetitive matrix 2)
- ENO1 (enolase 1)
- HSPE1 (heat shock protein family E (Hsp10) member 1)
- VMP1 (vacuole membrane protein 1)
- MYC (MYC proto-oncogene, bHLH transcription factor)
- CXCL8 (C-X-C motif chemokine ligand 8)
- GPAT3 (glycerol-3-phosphate acyltransferase 3)

Decreased expression (100):
TPT1, CD55, HSPA5, GAPDH, CYP1B1, FN1, RPS24, TM4SF1, EFNA5, AGAP1, ADAMTS6, VIM, CDH13, PDE3A, PCBP3, SMYD3, TFPI2, S100A6, RPLP0, RASSF8, HSP90B1, RPL38, NPAS2, RPL31, SEMA3A,
RPLP1, DHRSX, CANX, WSB1, BASP1, TMSB10, RPL35A, RPS27A, AUTS2, ACTG1, ABL2, S100A10, HERC4, SLC16A6, RPL7A, RPL36A, AHNAK, RPS21, SCD, NCOA7, RPL26, VCL, NCKAP5, DPP10, GDA,
SOD2, DDX60, IER3, PGK1, RABGEF1, GFPT1, LRRFIP1, PTMA, GNB1, RPL9, EIF1, ANXA2, HDAC8, RPL34, RPS16, RBMS3, RPS25, SLC25A37, LMNA, RANBP17, TMSB4X, SMAD2, IGF1R, TAS2R14, GNAS,
NALF1, FNIP1, TBXT, SRGN, BZW1, MTHFD1L, ARHGEF10, ASH1L, PTPN12, RPL12, DENND1A, RPS29, UBC, CAMTA1, RAB1A, SEC31A, KDM3A, RPL19, NAP1L1, DIAPH2, RAB31, SBF2, ABLIM1, SHANK2, BABAM2
